Organism: Homo sapiens
Source: Harmonizome dataset LINCS L1000 CMAP Signatures of Differentially Expressed Genes for Small Molecules
Set type: small molecule perturbation
Association: gene-small molecule associations by differential expression of gene following small molecule perturbation
Measurement: gene expression by L1000 assay

Increased expression (48):
- TLE1 (TLE family member 1, transcriptional corepressor)
- SOD2 (superoxide dismutase 2)
- PIK3R1 (phosphoinositide-3-kinase regulatory subunit 1)
- OSR2 (odd-skipped related transciption factor 2)
- FZD2 (frizzled class receptor 2)
- ZIC1 (Zic family zinc finger 1)
- RAD23B (RAD23 nucleotide excision repair protein B)
- MAN1C1 (mannosidase alpha class 1C member 1)
- FRS2 (fibroblast growth factor receptor substrate 2)
- GLUL (glutamate-ammonia ligase)
- VAMP4 (vesicle associated membrane protein 4)
- GADD45B (growth arrest and DNA damage inducible beta)
- ATF3 (activating transcription factor 3)
- SLC11A2 (solute carrier family 11 member 2)
- ALDH1A1 (aldehyde dehydrogenase 1 family member A1)
- OXTR (oxytocin receptor)
- SCGB2A1 (secretoglobin family 2A member 1)
- ANK3 (ankyrin 3)
- SCYL3 (SCY1 like pseudokinase 3)
- CAMK2N1 (calcium/calmodulin dependent protein kinase II inhibitor 1)
- ABHD4 (abhydrolase domain containing 4, N-acyl phospholipase B)
- NUPR1 (nuclear protein 1, transcriptional regulator)
- MEIS2 (Meis homeobox 2)
- TRIM16 (tripartite motif containing 16)
- 1060P11.3
- HMG20B (high mobility group 20B)
- DST (dystonin)
- MMP7 (matrix metallopeptidase 7)
- PBX1 (PBX homeobox 1)
- TNFSF10 (TNF superfamily member 10)
- IFI6 (interferon alpha inducible protein 6)
- HOXA10 (homeobox A10)
- IFI44L (interferon induced protein 44 like)
- PRPS1 (phosphoribosyl pyrophosphate synthetase 1)
- NFKBIA (NFKB inhibitor alpha)
- PAX6 (paired box 6)
- HSPB8 (heat shock protein family B (small) member 8)
- MOXD1 (monooxygenase DBH like 1)
- PSMD3 (proteasome 26S subunit, non-ATPase 3)
- SCGB2A2 (secretoglobin family 2A member 2)
- SNCAIP (synuclein alpha interacting protein)
- HCAR3 (hydroxycarboxylic acid receptor 3)
- CLU (clusterin)
- CRYAB (crystallin alpha B)
- P4HTM (prolyl 4-hydroxylase, transmembrane)
- SCGB1D2 (secretoglobin family 1D member 2)
- MAB21L1 (mab-21 like 1)
- DNAJB2 (DnaJ heat shock protein family (Hsp40) member B2)

Decreased expression (84):
- PTPN12 (protein tyrosine phosphatase non-receptor type 12)
- ENC1 (ectodermal-neural cortex 1)
- SPRY4 (sprouty RTK signaling antagonist 4)
- DUSP6 (dual specificity phosphatase 6)
- TIMP1 (TIMP metallopeptidase inhibitor 1)
- TUSC3 (tumor suppressor candidate 3)
- SOX9 (SRY-box transcription factor 9)
- STEAP1 (STEAP family member 1)
- CCND1 (cyclin D1)
- TFPI2 (tissue factor pathway inhibitor 2)
- SLC20A1 (solute carrier family 20 member 1)
- CDC50B (cell division cycle 50 P4-ATPase accessory subunit B)
- TGFBR2 (transforming growth factor beta receptor 2)
- JAG1 (jagged canonical Notch ligand 1)
- FOSL1 (FOS like 1, AP-1 transcription factor subunit)
- SRGN (serglycin)
- RAPGEF5 (Rap guanine nucleotide exchange factor 5)
- AZGP1 (alpha-2-glycoprotein 1, zinc-binding)
- MICAL2 (microtubule associated monooxygenase, calponin and LIM domain containing 2)
- ARHGEF2 (Rho/Rac guanine nucleotide exchange factor 2)
- CASP10 (caspase 10)
- DUSP4 (dual specificity phosphatase 4)
- MAFF (MAF bZIP transcription factor F)
- IL1B (interleukin 1 beta)
- IGKC (immunoglobulin kappa constant)
- THBS1 (thrombospondin 1)
- PCLO (piccolo presynaptic cytomatrix protein)
- AREG (amphiregulin)
- THBD (thrombomodulin)
- PLAT (plasminogen activator, tissue type)
- TRIB2 (tribbles pseudokinase 2)
- CD74 (CD74 molecule)
- NR4A2 (nuclear receptor subfamily 4 group A member 2)
- MSMO1 (methylsterol monooxygenase 1)
- PRR15L (proline rich 15 like)
- EPCAM (epithelial cell adhesion molecule)
- LDLR (low density lipoprotein receptor)
- SPRY2 (sprouty RTK signaling antagonist 2)
- SCNN1A (sodium channel epithelial 1 subunit alpha)
- STC1 (stanniocalcin 1)
- IGHM (immunoglobulin heavy constant mu)
- ODC1 (ornithine decarboxylase 1)
- HBEGF (heparin binding EGF like growth factor)
- PNP (purine nucleoside phosphorylase)
- CKLF (chemokine like factor)
- CRIP1 (cysteine rich protein 1)
- PHLDA1 (pleckstrin homology like domain family A member 1)
- OSBPL10 (oxysterol binding protein like 10)
- RNF128 (ring finger protein 128)
- WWTR1 (WW domain containing transcription regulator 1)
- NT5E (5'-nucleotidase ecto)
- IL6 (interleukin 6)
- FABP4 (fatty acid binding protein 4)
- CPE (carboxypeptidase E)
- ARL4C (ARF like GTPase 4C)
- MYC (MYC proto-oncogene, bHLH transcription factor)
- POSTN (periostin)
- MMP1 (matrix metallopeptidase 1)
- F2RL1 (F2R like trypsin receptor 1)
- DUSP5 (dual specificity phosphatase 5)
- ABL1 (ABL proto-oncogene 1, non-receptor tyrosine kinase)
- DDX3Y (DEAD-box helicase 3 Y-linked)
- PDGFRA (platelet derived growth factor receptor alpha)
- ADD3 (adducin 3)
- SEL1L3 (SEL1L family member 3)
- DDC (dopa decarboxylase)
- CEACAM6 (CEA cell adhesion molecule 6)
- CEP15 (centrosomal protein 15)
- TM4SF1 (transmembrane 4 L six family member 1)
- ADGRL2 (adhesion G protein-coupled receptor L2)
- KDM5D (lysine demethylase 5D)
- SC5D (sterol-C5-desaturase)
- IER3 (immediate early response 3)
- PTGS2 (prostaglandin-endoperoxide synthase 2)
- HMGA2 (high mobility group AT-hook 2)
- PTPRO (protein tyrosine phosphatase receptor type O)
- BICC1 (BicC family RNA binding protein 1)
- ALCAM (activated leukocyte cell adhesion molecule)
- MYH11 (myosin heavy chain 11)
- CHIC2 (cysteine rich hydrophobic domain 2)
- DHCR24 (24-dehydrocholesterol reductase)
- TGFA (transforming growth factor alpha)
- HLA-DRA (major histocompatibility complex, class II, DR alpha)
- ASCL1 (achaete-scute family bHLH transcription factor 1)

Gene list: BRD-K41895714_AS-605240_HME1_3_h_3.33_um
